Gene list: diphenylpyraline-3640
Species: Homo sapiens
Database: Harmonizome dataset CMAP Signatures of Differentially Expressed Genes for Small Molecules
Set type: small molecule perturbation
Association: gene-small molecule associations by differential expression of gene following small molecule perturbation
Measurement: gene expression by microarray

Increased expression (98):
AEBP1, ANK2, ANKRD2, APBB2, ATAT1, B4GALT6, BCL2L10, BCL3, BEST2, BMP8B, BTN3A1, C4BPA, C6, CCL19, CD79B, CDC14B, CDH11, CETN1, COL6A2, CRKL, CYP2D6, DAPK2, DLGAP1, ELOA2, EPM2A,
FBN1, FLJ11710, FLJ22184, FOLR2, GABRD, GFER, GPR135, GPR37L1, H2BC15, HAO2, HECW1, HFE, HIF3A, HYAL3, ITGB3, KIF5A, KLHL29, LENEP, LOC440895, MAFF, MARK4, MIA, MOGAT2, MRTFA, MTCL2,
NDRG2, NF1, NFATC1, NUMA1, OGFR, PBXIP1, PDE10A, PDE3A, PER1, PHF1, PKNOX1, PKP1, PPARA, RAB2A, RABGAP1L, RAVER2, RORC, RPGRIP1, RUBCNL, RUFY3, SAMD4A, SASH3, SEMA3G, SEMA6D, SFI1,
SGK2, SH3BP2, SHISAL1, SKP2, SLC22A7, SLCO1B1, SNCA, SPINK2, SRSF5, STAT6, STOM, TBC1D2, TBC1D8, TCEAL2, TCL1A, TGM4, TREM2, TRH, WDR62, WNT10B, WNT6, XYLB, ZMIZ2

Decreased expression (98):
IL12RB1, HDAC7, CPA4, ADAM15, ADAP2, FRMD1, ABL2, IL18, HTR1E, SERPINB5, CHRNG, TYRP1, AKAP5, ITGA10, DOK2, C19orf73, TFDP3, H2AC15, H3C7, RNF122, CCDC71, KCNJ14, ACADS, SLC9A8, NPY4R,
FKBP10, PLCD1, PGBD5, KRT9, RPL10L, ARHGAP4, CRY2, MCOLN1, REM1, CD82, SLN, CACNA1H, SLC16A4, CLDN11, DNAJB2, GPRIN2, RHOBTB2, FBXL8, LRRC61, SLPI, RNF208, DOK5, CRIP1, FGD1, XYLT2,
SLC43A1, IL2RB, RAB40C, C11orf21, CDK3, CDON, BTBD8, KCTD17, RNF125, ARID3B, GSTCD, CEND1, ZSCAN2, HMOX1, FCN1, CTRL, MYO1F, MAGEA5P, SLC8B1, CCNO, INKA2, SDS, H2BC11, CNPY4, BTF3P12,
PWAR5, AMT, AIRE, LY6G6C, PLEKHA6, HOXB2, FAM76A, DAO, ZNF280A, CUZD1, TMPRSS4, LAX1, CRABP1, ZNF573, TLR2, PRKCE, NUDT18, FHIP2B, C5AR1, F9, ZNF816, ZNF639, ITIH2
